Organism: Mus musculus
Source: KEA3, kinase perturbations GEO library
Content: genes that change after a single kinase is perturbed (GEO study)

Genes (375):
1110018F16Rik, 1110059G02Rik, 1200016E24RIK, 130004C03, 1600014C10Rik, 1700020N01Rik, 1700047M11Rik, 2010109K09Rik, Iglc3, 2310058N22Rik, 2310066F23Rik, 2310079F09Rik, 2610020P09Rik, 2610030P05Rik, Mir100hg, 2610319H10Rik, Xkr6, 2810040C05Rik, 2810043O03Rik, Mir99ahg, 2900076A13Rik, 3110045A19Rik, 4432414F05Rik, 4633401B06Rik, 4732423E21Rik,
4833412E19Rik, 4833423F13Rik, 4833441D16Rik, 4833444G19Rik, 4930406D14Rik, 4930518I15Rik, Bltp1, Ptprjos1, 5033418A18Rik, 5230400M03Rik, 5330406M23Rik, 5430417C01RIK, 5430434F05Rik, 5830400J07Rik, 5830408B19Rik, 5830411K21RIK, 5830427D02RIK, 5830443J22Rik, 5830485P09Rik, 5930433N17Rik, 5930436O19Rik, 6030487A22Rik, 6330407A03Rik, 6330417A16Rik, 6430537I21Rik,
6720422M22Rik, 6720462K09Rik, 8430436C05RIK, 9030425P06Rik, 9030607L20Rik, 9130002K18Rik, 9130004J05Rik, 9130221J17Rik, 9230104K21Rik, 9230108I15Rik, 9330161A08RIK, 9430034F23Rik, 9530029O12Rik, 9630017O17, 9930017N22Rik, 9930031P18Rik, A130001G05Rik, A130004G11Rik, A130019P10Rik, A130064L14RIK, A130078K24Rik, A130088B03Rik, A230048O21Rik, A330106F07Rik, A430081F14RIK,
A430102J17Rik, A430108E01RIK, A630001G21Rik, A630081D01Rik, A930013F10Rik, AA407331, Abhd14b, Acp3, Adam19, Adgrl2, AI120166, AI225934, AI415730, AI465300, AI504432, AI605517, Aknaos, Aldh1a1, Angptl3, Arcn1, Arg2, Atp10a, AU014972, AU015263, AU015536,
AU019559, AU020206, AU041474, AW050198, AW555355, B230213L16Rik, B230214N19Rik, B230214O09Rik, B230216N24Rik, B3galt6, B430007K19RIK, B830007D08Rik, Dhdh, B930012P20Rik, B930025B16Rik, B930053N05Rik, Bace1, Bach2, BB166591, BB212172, Bbs5, Bckdhb, Bend3, Bptf, Bst2,
C030026M15Rik, C030040A22Rik, C130057M05Rik, C130068B02Rik, Nhsl3, C77805, C79242, C80258, C80918, Ccdc157, Ccl17, Ccl22, Ccl4, Ccl7, Ccl8, Cd274, Cd34, Cd74, Cd79a, Cd79b, Cdo1, Cep85, Cfap210, Chd7, Chdh,
Chka, Chsy1, Clmp, Clu, Cnr2, Crebbp, Csf2, Csf3r, Cxcl1, Cxcl14, D030002E05Rik, D10Ertd709e, D11Ertd717e, D11Ertd80e, D130023J23RIK, D130037M23Rik, D130084N16Rik, D17Ertd165e, D1Ertd564e, D230040A04Rik, D230040J21Rik, D2Ertd640e, D430030G11Rik, D430033H22Rik, D5Ertd683e,
D5Ertd798e, D730035F11Rik, D7Bwg0826e, D7Ertd183e, D930050J11, D9Ertd256e, D9Ertd292e, Dapk1, Dhtkd1, Dmxl2, Dusp16, Dvl1, DXErtd223e, E030016H06Rik, E030024N20Rik, E230006M18Rik, E230008O15Rik, E230012J19Rik, E330022O07, Ear12, Egr1, Erbin, Erdr1x, F13a1, F3,
Fbp1, Fcmr, Fkbp9, Fst, Fzd1, Gbp10, Gbp6, Gdf15, Gfi1, Gimap3, Gimap8, Gimap9, Glb1, Gm15708, GM19270, GM19773, GM19858, Gm19980, GM20120, Iqschfp, Gm2590, Gm2897, Gm3373, Gm9895, Gmip,
Gng11, Gpr155, Gpr31b, Gpx3, H2-Ab1, H2-Eb1, H60a, Hcar2, Heg1, H3c14, Hk2, Hmga2-ps1, Hp, Hpgds, Htatip2, Ier2, Ifi202b, Igip, Igkv6-23, Igkv8-30, Iglc2, Il12a, Il1a, Il1b, Il27ra,
Il6, Irak2, Itpkb, Jchain, Klk1b27, Lad1, Lancl2, LOC100503146, LOC100503214, LOC100504226, LOC100504841, LOC433053, LOC545086, LOC552906, LOC75771, Lox, Lrrk2, Ly6c1, Ly6a, Macf1, Mapk1ip1, Mapkapk3, Mbd6, Mcoln3, Mertk,
Mfge8, Mgat4a, Mgst2, Mir155, Mir1931, Mki67, Mlh1, Mmp2, Mndal, Ms4a1, Mxra8, Ndufaf7, Nfkbiz, Nnmt, Noct, Notch1, Npy, Ear3, Ear2, Nudt12, Nxpe4, Olfm1, Osbpl3, Osm, P2ry14,
Pan2, Pgm2l1, Phxr4, Pik3r4, Pisd, Pisd-ps1, Pisd-ps3, Pkd1, Plekhn1, Pou2af1, Ppp1r9a, Prdx2, Prex1, Prr5l, Ptgs2, Ptx3, Qpct, Rai14, Ralgapb, Rbm45, Rcl1, Rdh5, Retnla, Rnd3, Rnf150,
Rpl17, Rps19, Rps6, Rtl5, Serpinb2, Sh3pxd2b, Ski, Slamf6, Slc26a4, Slc36a2, Slc39a2, Slc7a2, Slc7a8, Slco3a1, Snap23, Snord89, Sorbs3, Spib, St3gal3, Stk25, Stk38l, Stxbp1, Tbc1d23, Tent5a, Tet2,
Tex12, Tmcc1, Tmem87a, Tmppe, Tnfaip3, Tnfrsf13c, Treml1, Trpm4, U2af1, U90926, Upp1, Vnn3, Vwf, Wfdc18, Wfdc21, Wt1, Xlr4c, Zdhhc13, Zfp236, Zfp532, Zfp799, Zfp866, Zfp963, Zmat3, Zmynd8

Set: IRAK2 KNOCKOUT MOUSE GSE10765 SAMPLE 1884
